Set: BRD-K16189898_CHIR-99021_HS578T_24_h_1.11_um
Species: Homo sapiens
Database: Harmonizome dataset LINCS L1000 CMAP Signatures of Differentially Expressed Genes for Small Molecules
Set type: small molecule perturbation
Association: gene-small molecule associations by differential expression of gene following small molecule perturbation
Measurement: gene expression by L1000 assay

Increased expression (55):
- 1060P11.3
- A2M (alpha-2-macroglobulin)
- AKR1C1 (aldo-keto reductase family 1 member C1)
- AKR1C2 (aldo-keto reductase family 1 member C2)
- AKR1C3 (aldo-keto reductase family 1 member C3)
- ANKRD10 (ankyrin repeat domain 10)
- ARL4C (ARF like GTPase 4C)
- ARMCX6 (armadillo repeat containing X-linked 6)
- BMI1 (BMI1 proto-oncogene, polycomb ring finger)
- C1R (complement C1r)
- CADM1 (cell adhesion molecule 1)
- CCNE2 (cyclin E2)
- CEBPD (CCAAT enhancer binding protein delta)
- COL6A1 (collagen type VI alpha 1 chain)
- COL6A3 (collagen type VI alpha 3 chain)
- CPVL (carboxypeptidase vitellogenic like)
- CTSC (cathepsin C)
- CTSK (cathepsin K)
- CXCR4 (C-X-C motif chemokine receptor 4)
- DCLK1 (doublecortin like kinase 1)
- DDIT4 (DNA damage inducible transcript 4)
- DST (dystonin)
- EDNRB (endothelin receptor type B)
- ENO2 (enolase 2)
- ETV1 (ETS variant transcription factor 1)
- FRZB (frizzled related protein)
- FZD7 (frizzled class receptor 7)
- HOXA5 (homeobox A5)
- IGFBP5 (insulin like growth factor binding protein 5)
- IGFBP6 (insulin like growth factor binding protein 6)
- JUN (Jun proto-oncogene, AP-1 transcription factor subunit)
- KIF14 (kinesin family member 14)
- KRT1 (keratin 1)
- LEF1 (lymphoid enhancer binding factor 1)
- LGALS3BP (galectin 3 binding protein)
- LUM (lumican)
- MAFB (MAF bZIP transcription factor B)
- MINDY1 (MINDY lysine 48 deubiquitinase 1)
- PCDH9 (protocadherin 9)
- PCOLCE (procollagen C-endopeptidase enhancer)
- PLIN2 (perilipin 2)
- PTN (pleiotrophin)
- SDC1 (syndecan 1)
- SERPINB5 (serpin family B member 5)
- SLC5A3 (solute carrier family 5 member 3)
- SLIT2 (slit guidance ligand 2)
- SMPDL3A (sphingomyelin phosphodiesterase acid like 3A)
- SNAI2 (snail family transcriptional repressor 2)
- SOX9 (SRY-box transcription factor 9)
- SRPX (sushi repeat containing protein X-linked)
- STC1 (stanniocalcin 1)
- TGFB3 (transforming growth factor beta 3)
- TMEM45A (transmembrane protein 45A)
- TNC (tenascin C)
- ZNF395 (zinc finger protein 395)

Decreased expression (83):
- BST1 (bone marrow stromal cell antigen 1)
- TM4SF1 (transmembrane 4 L six family member 1)
- ANPEP (alanyl aminopeptidase, membrane)
- WT1 (WT1 transcription factor)
- NR4A2 (nuclear receptor subfamily 4 group A member 2)
- GDF15 (growth differentiation factor 15)
- CDH13 (cadherin 13)
- SCGB2A1 (secretoglobin family 2A member 1)
- NPDC1 (neural proliferation, differentiation and control 1)
- IDO1 (indoleamine 2,3-dioxygenase 1)
- OAT (ornithine aminotransferase)
- CRIM1 (cysteine rich transmembrane BMP regulator 1)
- DDX3Y (DEAD-box helicase 3 Y-linked)
- GREB1 (growth regulating estrogen receptor binding 1)
- EIF1AY (eukaryotic translation initiation factor 1A Y-linked)
- MME (membrane metalloendopeptidase)
- EDN1 (endothelin 1)
- SERPINB2 (serpin family B member 2)
- G0S2 (G0/G1 switch 2)
- CCN2 (cellular communication network factor 2)
- DKK1 (dickkopf Wnt signaling pathway inhibitor 1)
- TAL1 (TAL bHLH transcription factor 1, erythroid differentiation factor)
- C1orf115 (chromosome 1 open reading frame 115)
- EMP1 (epithelial membrane protein 1)
- PDGFA (platelet derived growth factor subunit A)
- BCL2A1 (BCL2 related protein A1)
- FAM171A1 (family with sequence similarity 171 member A1)
- TNNT1 (troponin T1, slow skeletal type)
- FADS3 (fatty acid desaturase 3)
- LAMA3 (laminin subunit alpha 3)
- PROM1 (prominin 1)
- PDE4B (phosphodiesterase 4B)
- STXBP6 (syntaxin binding protein 6)
- LOC100505650
- FILIP1L (filamin A interacting protein 1 like)
- EMX2 (empty spiracles homeobox 2)
- MAFF (MAF bZIP transcription factor F)
- GSTP1 (glutathione S-transferase pi 1)
- MBNL2 (muscleblind like splicing regulator 2)
- PFKFB3 (6-phosphofructo-2-kinase/fructose-2,6-biphosphatase 3)
- ATF3 (activating transcription factor 3)
- DAPK1 (death associated protein kinase 1)
- RGCC (regulator of cell cycle)
- NT5E (5'-nucleotidase ecto)
- AMOTL2 (angiomotin like 2)
- MFAP5 (microfibril associated protein 5)
- ASRGL1 (asparaginase and isoaspartyl peptidase 1)
- MUC16 (mucin 16, cell surface associated)
- GADD45A (growth arrest and DNA damage inducible alpha)
- MT1M (metallothionein 1M)
- SRGN (serglycin)
- IL1B (interleukin 1 beta)
- HBEGF (heparin binding EGF like growth factor)
- CXCL10 (C-X-C motif chemokine ligand 10)
- SIK1 (salt inducible kinase 1)
- TFPI2 (tissue factor pathway inhibitor 2)
- GREM1 (gremlin 1, DAN family BMP antagonist)
- SLC1A4 (solute carrier family 1 member 4)
- SGK1 (serum/glucocorticoid regulated kinase 1)
- PEG3 (paternally expressed 3)
- GADD45B (growth arrest and DNA damage inducible beta)
- ANXA3 (annexin A3)
- ATP1B1 (ATPase Na+/K+ transporting subunit beta 1)
- EEF1A2 (eukaryotic translation elongation factor 1 alpha 2)
- MT1E (metallothionein 1E)
- CDKN1A (cyclin dependent kinase inhibitor 1A)
- CDKN2A (cyclin dependent kinase inhibitor 2A)
- LEFTY1 (left-right determination factor 1)
- STAP2 (signal transducing adaptor family member 2)
- KRT18 (keratin 18)
- THBS1 (thrombospondin 1)
- ABLIM1 (actin binding LIM protein 1)
- TUBB6 (tubulin beta 6 class V)
- SPP1 (secreted phosphoprotein 1)
- RRAS2 (RAS related 2)
- MSLN (mesothelin)
- CDC42EP3 (CDC42 effector protein 3)
- CEACAM6 (CEA cell adhesion molecule 6)
- FGF2 (fibroblast growth factor 2)
- TRH (thyrotropin releasing hormone)
- MN1 (MN1 proto-oncogene, transcriptional regulator)
- C5AR1 (complement C5a receptor 1)
- SERPINE1 (serpin family E member 1)
